CPC006 PL21 6H-BRD-K92301463-10.0
Homo sapiens, Enrichr library LINCS L1000 Chem Pert

Set type: genes differentially expressed after treatment with a drug or compound
Resource: https://clue.io/

Up-regulated or higher (81):
BCKDK CSTF1 GAP43 AIRIM SPACA9 FOXP3 CASKIN2 VWA7 PPP1R12B HSPH1 CCNA2 PTK2B CDKN1B KNL1 AAK1 CLDN7 APOE ATP6V1E1 AKAP9 CRHR2 BTN3A3 CRB1 EP300 MEST CDHR1
DNTTIP2 TBC1D1 HUS1 KRT5 CLMN BCL11A EEF1D SUB1 HPCAL4 MAN2B1 CYB5B IFNA2 IDUA PKP3 ERLIN1 DTL EGFR BCL10 CLCNKB IGHM CARTPT NPAS1 ATP2B3 BABAM2 RAD50
CT62 KNOP1 NTRK2 EDA CHCHD7 GNAQ PTPRJ AKAP13 FAM131B CREBL2 EDDM3A CDK10 ETAA1 STX1A CFH DHX9 PPP2R5A CD209 MELK ALOX5AP DPM2 ESYT1 DICER1 PRKAR1B IFT122
SMC1A AURKA EDRF1 TMEM50A EIF4B AMZ2

Down-regulated or lower (129):
GRAMD4 POLR1HASP LOC100499177 ZPBP ZNF93 CA5B SOX11 LPGAT1 CYP4A11 ZNF839 PWP1 GGA2 TMEM242 JADE2 PRL ZNHIT1 CABIN1 FOLR3 COPS7B CAPN9 AGFG2 FBXO9 DICER1 EIF2B3 RENBP
ASB4 IDH3B FLNB NPR2 PRR16 RIPOR1 DRC4 HMGCR MICALL1 MRPL19 DDX6 DKC1 PRKACA ZZEF1 SMARCC1 CLK2 C6 CSNK1G1 LGALS8 ADRA1A WNT7A IPO7 ADGRL4 ZSCAN16 GRM2
COBLL1 ZYX CYLD DBH CAPNS1 WSB2 DBP SYT11 ZNF783 AMACR CAPN2 ZP2 ZSCAN12 CRK B4GALT4 KXD1 ASIC2 CAPRIN1 DPF2 GABRE FHL1 BZW1 INO80B IL16 ZNHIT6
DYRK3 SKIC2 SPEN ZNF84 ZNF79 ZNRF4 PRKCI REEP4 IPO13 LHX1 ARHGAP28 ADAMTS7 CFAP68 COL13A1 MSX1 RRP1B AGFG1 EXTL3 CTNNA1 ZNHIT2 ARF1 ZRSR2 ADAM28 URI1 GNA11
ACAA2 BTF3P11 DTNA ACKR1 CSF2RA SMNDC1 DPP6 EID1 RPL39L COPE JMJD7 TCEA2 UBE3C SCARB1 DIPK2B LAMA2 GFRA2 PAICS SINHCAF TLE6 MTERF3 BLMH RIGI GALNT1 NCK2
FAM13B GATA3 IMPG1 SYT1
